# CRCGN016_MCF10A.TP53.M_24H:O05

Organism: Homo sapiens
Source: Harmonizome dataset Carcinogenome Chemical Perturbation Carcinogenicity Signatures
Set type: small molecule perturbation
Association: gene-small molecule perturbation associations by differential expression of gene following small molecule perturbation
Measurement: gene expression by L1000 assay

UnTrt perturbation at 24 h in MCF10A.TP53.M (Carcinogenome)

Increased expression (39):
- MAPKAPK5 (MAPK activated protein kinase 5)
- CCDC92 (coiled-coil domain containing 92)
- RELB (RELB proto-oncogene, NF-kB subunit)
- E2F2 (E2F transcription factor 2)
- ID2 (inhibitor of DNA binding 2)
- GRB10 (growth factor receptor bound protein 10)
- SNX11 (sorting nexin 11)
- GPATCH8 (G-patch domain containing 8)
- HS6ST1 (heparan sulfate 6-O-sulfotransferase 1)
- IGHMBP2 (immunoglobulin mu DNA binding protein 2)
- AQP5 (aquaporin 5)
- NPPB (natriuretic peptide B)
- ANXA3 (annexin A3)
- CENPC (centromere protein C)
- ATMIN (ATM interactor)
- SOX1 (SRY-box transcription factor 1)
- CPAP (centrosome assembly and centriole elongation protein)
- MTA1 (metastasis associated 1)
- NKX2-2 (NK2 homeobox 2)
- CBX1 (chromobox 1)
- NTAQ1 (N-terminal glutamine amidase 1)
- HSD17B3 (hydroxysteroid 17-beta dehydrogenase 3)
- PANX1 (pannexin 1)
- KCTD11 (potassium channel tetramerization domain containing 11)
- PMP2 (peripheral myelin protein 2)
- PAQR6 (progestin and adipoQ receptor family member 6)
- MEX3D (mex-3 RNA binding family member D)
- BTBD1 (BTB domain containing 1)
- CLPTM1 (CLPTM1 regulator of GABA type A receptor forward trafficking)
- RFX4 (regulatory factor X4)
- PRND (prion like protein doppel)
- CXCR5 (C-X-C motif chemokine receptor 5)
- SNTG2 (syntrophin gamma 2)
- DTYMK (deoxythymidylate kinase)
- SELENOF (selenoprotein F)
- ITGAV (integrin subunit alpha V)
- FASTKD3 (FASTK mitochondrial RNA regulator 3)
- SUB1 (SUB1 regulator of transcription)
- ACAA1 (acetyl-CoA acyltransferase 1)

Decreased expression (30):
C2CD5, MAPKAPK3, DNM1L, PSMB8, CANT1, YARS2, CDKN1B, NOSIP, CIAPIN1, SORBS3, STK38L, INTS13, PSMB9, DEGS1, CISH, PLP2, PACSIN2, CMAS, IGFBP6, ATP11B, KRT14, SFMBT1, PPT2, ATP6V1F, TNFRSF14,
PIGB, TRMT1L, TUSC3, IL10RB, COQ9
